# CRCGN012_HEPG2_24H:A21

Organism: Homo sapiens
Source: Harmonizome dataset Carcinogenome Chemical Perturbation Carcinogenicity Signatures
Set type: small molecule perturbation
Association: gene-small molecule perturbation associations by differential expression of gene following small molecule perturbation
Measurement: gene expression by L1000 assay

p-anisidine.hcl 9.85 um perturbation at 24 h in HEPG2 (Carcinogenome)

Increased expression (18):
MLLT11 INPP4B CSK CHMP6 SOCS2 GPER1 SATB1 STK10 CCL2 DYRK3 CYCS CCNF SFTPB TBP NSDHL RPP38 DYNLT3 PPP2R5E

Decreased expression (19):
- LDHD (lactate dehydrogenase D)
- NT5DC2 (5'-nucleotidase domain containing 2)
- CDKN1B (cyclin dependent kinase inhibitor 1B)
- EGF (epidermal growth factor)
- OXA1L (OXA1L mitochondrial inner membrane insertase)
- RALA (RAS like proto-oncogene A)
- HMGCS1 (3-hydroxy-3-methylglutaryl-CoA synthase 1)
- TARBP1 (tRNA guanosine 2 -O-methyltransferase TARBP1)
- SNX11 (sorting nexin 11)
- PRPF4 (pre-mRNA splicing tri-snRNP complex factor PRPF4)
- CHMP4B (charged multivesicular body protein 4B)
- NRIP1 (nuclear receptor interacting protein 1)
- DNAJB6 (DnaJ heat shock protein family (Hsp40) member B6)
- CCNB1 (cyclin B1)
- ICAM3 (intercellular adhesion molecule 3)
- TMOD3 (tropomodulin 3)
- CDC20 (cell division cycle 20)
- YME1L1 (YME1 like 1 ATPase)
- NIPSNAP2 (nipsnap homolog 2)
